# Interleukin-6_mouse_macrophage_GSE411_ligand:230

Organism: Mus musculus
Source: Enrichr library Ligand Perturbations from GEO
Set type: genes differentially expressed after treatment with a ligand
Resource: http://www.ncbi.nlm.nih.gov/geo/

Up-regulated or higher (310):
Stat1, Psma3, AU020206, Ifitm6, Rac1, Tuba1b, Actb, Glrx3, Rpl21, Fyn, Slc31a1, Ccl7, Clec4d, Lilrb4a, Uqcrc2, Slc3a2, Cope, Ndufa2, Psme2, Id2, Rpl5, Dnaaf10, Fth1, Cox17, Samhd1,
Mt2, Erh, Ppa1, Susd6, Cd9, Rps3a1, Prdx1, Txnrd1, Ccl2, Tmsb4x, Adam9, Ranbp1, Rpsa-ps10, Tmed7, Sf3b6, Ifi204, Cdkn1a, Cxcl10, Ran, Gm15772, Snu13, Ifi47, Atp5mj, Gbp7, Tap1,
Morf4l2, Naca, Ch25h, Pcna, Mdfic, Ndufs5, Snx10, Iigp1, Ldlr, Socs3, Rpl36, Mrpl52, Ptp4a1, Rps5, Rpl27a-ps4, Ctnnb1, Cox6a1, Rps10, Irf9, Rere, Gbp2b, Lgmn, Arl6ip1, Ywhag, Txn1,
Ctsz, Ndrg1, Fcgr2b, Rps26, Gk, Cox7c, Litaf, Tuba1c, Hspa9, Gng5, Irgm1, Clic1, Casp4, Cyrib, Tmem234, Slirp, Arfgap2, Gm10221, Srsf5, Slfn2, Cd164, Ywhaq, Arpc2, Tomm7, H2az1,
Mrpl23, BC037034, Nampt, Trafd1, Rars1, Psmb10, Acsl5, Hk1, Ctss, Gspt1, Rnf19b, Rps28, Ythdf2, Dab2, Cebpb, Mtch2, Gorasp2, Nsmce1, Rpl7, Lims1, Atp1a1, Kctd12, Capza2, Sptlc2, Gnai3,
Il1rn, Scarb2, Cd53, Sec11a, Sdc4, Ifit1, Rpl37, Irf8, Stat3, Morf4l1, Actr2, Anxa3, Ly6a, Ifit3, Cox6c, Lilrb4b, Dck, Tgfbi, Hprt1, Ccr1, Btg1, Eif1, Psma4, Ahnak, Mcoln2,
Ifi35, Cd14, Polr2l, Bcl6, Clic4, Zfp36, Daxx, Mad2l1, Anxa1, Ppp1r15b, Eif1a, Msn, Lcp2, Itgb1, Il4ra, Sft2d1, Uqcr10, Ptpn1, Gm11847, Gbp3, Pno1, Atox1, Pomp, Glrx, Bola2,
Gatm, Tnfrsf1a, Rps16-ps2, Pim1, Hlx, Tubb6, Chmp4b, Psmb8, H2ac6, Jpt1, Banf1, Bzw2, Cox7a2, Atp5f1c, H3f3b, Ifit2, Rps17, Mt1, Ldha, Lmna, Igtp, Skic8, Lgals3, Tspo, Tmem167,
Ifi211, Dr1, Bcl3, Cox5b, Pak1ip1, Atf4, B2m, S100a10, Ywhah, Casp1, Tmod3, Rab5c, Snrpg, Midn, Gbp2, Rbm3, Manf, Esd, Flot1, Sem1, Tle3, Sec61g, Atp5pf, Ccr5, Ifi203,
Dscaml1, Cdk1, Pstpip1, Cdkn2d, Myh9, Romo1, Rpl19, Hif1a, Bach1, Gm6570, Tor1aip2, Rpl34, Rps27rt, Nhp2, Inpp5b, Ndufc1, Hsp90aa1, Snx2, Tpi1, Basp1, Rpl23a, Fcgr1, Skap2, Spp1, Calm1,
AI607873, Chmp2a, Selenot, Actg1, Fgl2, S100a11, Myd88, Pgam1, Marchf5, Actr3, Zfand5, Vmp1, Ppia, Tgtp1, Csde1, Rps24, Tmsb10, Eif4a3, Tpst1, Psmb6, Cstb, Rad21, Atp6v0e, Eif3c, Ifitm3,
Rab18, Anxa2, Hsd3b7, Timm23, Tra2b, Gpr137b-ps, Nop10, Rpl8, Gadd45g, Ier3, Rps23, Lrrc59, Gsk3a, Furin, Stx12, Rps3, Capza1, Krtcap2, Mrc1, S100a6, Atp6v1g1, Psma2, Rplp1, Cbfb, Ctsc,
Irgm2, Pnp, Ggta1, Emp1, Jund, Ptma, Rpl18, Znfx1, Pla2g4a, Psmc6

Down-regulated or lower (290):
5031439G07Rik, Abcd1, Abcf1, Adcy7, Adgre1, AF251705, Akr1a1, Anapc5, Anxa4, Anxa5, Anxa6, Ap2m1, Ap3d1, Apbb1ip, Aplp2, Apobec1, Apoe, App, Arhgap45, Arhgap9, Arhgdia, Arhgdib, Arhgef7, Arl6ip5, Arpc1b,
Arpc4, Asah1, Atg2a, Atp13a2, Atp6v0b, Atp6v0e2, Atp6v1b2, BC051019, Bckdk, Blnk, Bri3, Bsg, Btg2, C1qa, C1qb, C1qc, Tmem250, C3ar1, Capns1, Ccl9, Ccnb2, Ccng2, Cd37, Cd48, Cd52,
Cd99, Cdc20, Cdk18, Cdk2ap2, Cebpa, Cerk, Cfl1, Ciao1, Ckb, Clptm1, Colgalt1, Comt, Coro1a, Coro1c, Cpt1a, Creg1, Crip1, Crlf3, Csf1r, Csnk1g2, Ctsa, Ctsb, Ctsd, Ctsl, Cxxc1,
Cyba, Cyp4v3, Dap, Dctn1, Dctn3, Degs1, Dhrs3, Dhrsx, Dnase1l1, Dpp7, E330034G19Rik, Eef1a1, Eef2, Eno1b, Esyt1, Evi2a, Fbxw4, Fermt3, Fkbp8, Folr2, Fxyd5, G6pd2, Gaa, Gabarap, Gabarapl1,
Gapdh, Gas6, Glmp, Gltp, Rps18-ps6, Gm10709, Pira13, Ftl1-ps2, Gm2a, Gna12, Gpsm3, Grb2, Grn, Gsn, Gstm1, Gtf2f2, H2-D1, H2-K2, H2-Q7, H2-T18, Hcls1, Hdac5, Hexa, Hgs, Hmox1,
Hnrnpm, Hpgd, Hsd17b11, Hsp90ab1, Hsp90b1, Idh1, Ifi30, Igsf8, Inpp4a, Itm2b, Itm2c, Jtb, Lamp1, Laptm4a, Laptm5, Lcp1, Lgals1, Lgals3bp, Lipa, Lmo2, LOC100504882, Lrch4, Lrp1, Lrwd1, Lsp1,
Ly6e, Lyl1, Lyz2, Macf1, Man2b1, Mapk14, Mbp, Mcl1, Mcrip1, Mknk2, Mlf2, Mpeg1, Mpp1, Msrb1, Mxd4, Myo1f, Mypop, Ncf1, Ncf2, Ndufa7, Ndufv1, Nisch, Npc1, Npc2, Nrp1,
Nt5dc2, Nucleolin, Oaz1-ps, Otulinl, Pabpc1, Paqr7, Pcbp2, Pcyox1, Pdcd4, Pdxk, Pgd, Pgk1, Phka2, Pik3r2, Pirb, Pisd, Pkm, Pld3, Pld4, Plekho1, Plin2, Plk2, Plp2, Pltp, Plxnd1,
Pmp22, Pnpla2, Pon2, Ppib, Ppp1r21, Prkcd, Ptms, Ptpn6, Ptpre, Qars1, Rac2, Rack1, Ralb, Rasa3, Rasa4, Rell1, Retreg2, Rgl2, Rgs14, Rhoa, Rnase4, Rnaset2a, Rnf5, Rpl13, Rpl3,
Rpl41, Rpl7a, Rplp0, Rps15a, Rps19, Rps2, Rps7, Rragc, Rsrp1, Sat1, Sdhc, Sec14l1, Selplg, Sema4d, Senp3, Serinc3, Serpinb6a, Sesn1, Shisa5, Sirpa, Slc6a6, Snx3, Snx9, Sod1, Sptssa,
Sqstm1, Srrt, St3gal5, St8sia4, Stab1, Stat6, Stom, Supt6, Surf4, Tbl1xr1, Tcirg1, Tcn2, Tkt, Tle5, Tln1, Tmem160, Tmem38b, Tnfrsf1b, Tomm34, Tpt1, Trim28, Trp53inp2, Tsc22d4, Tubb3, Twf2,
Ubb, Ubc, Unc93b1, Usf2, Uvrag, Vps26c, Wdfy2, Wsb1, Ybx1, Yipf1, Yipf4, Ypel3, Ywhaz, Zc3h3, Zfand6

Study: GSE411
